Organism: Homo sapiens
Source: Harmonizome dataset CMAP Signatures of Differentially Expressed Genes for Small Molecules
Set type: small molecule perturbation
Association: gene-small molecule associations by differential expression of gene following small molecule perturbation
Measurement: gene expression by microarray

Increased expression (98):
ABTB2 ACAA2 ARHGEF10 ASCL1 ASPH BLZF1 BMP8B CALD1 CEACAM1 CEP15 CHGA COL10A1 COL1A1 CST1 CXCL13 CYP2F1 DDR1 DGCR5 DKK3 DST EGOT ERBB3 EVI5 F2RL1 FAM215A
GDF10 GNAT1 HAPLN1 HEG1 HGFAC HOXA4 ICAM5 IFT54 IGFBP7 IL12B IL17RC IL27RA IL33R INTS15 IRX4 JHY KCND3 KCNF1 KIF1C KRT19P2 LAMB2 LAMB3 LEP LILRB2 LOC257152
LY6G6C MAST2 MAU2 MCTP2 MDM2 MUC6 MXRA8 NAB1 NCAM1 NEK11 NF2 OR10H1 OR7E47P PARP3 PBX2 PDE4DIP PDLIM5 PFN2 PHF24 PKP3 PLPP3 PPARD PRB3 PRKCQ PRO2964
PRSS23 PSD3 RAB27B RBP4 RTEL1 RUFY3 SERPINH1 SIGLEC15 SIPA1L1 SLC4A8 SOX5 SPAM1 SPIB SPON1 STAP1 SULF1 SULT4A1 TAPT1 TBL1Y TCF7L2 TIMELESS TLX3 TNFRSF11B

Decreased expression (96):
- RNF122 (ring finger protein 122)
- RFNG (RFNG O-fucosylpeptide 3-beta-N-acetylglucosaminyltransferase)
- SSBP3 (single stranded DNA binding protein 3)
- BCAS3 (BCAS3 microtubule associated cell migration factor)
- SLC22A5 (solute carrier family 22 member 5)
- LRFN4 (leucine rich repeat and fibronectin type III domain containing 4)
- MAGEH1 (MAGE family member H1)
- DYNC2H1 (dynein cytoplasmic 2 heavy chain 1)
- SLC12A8 (solute carrier family 12 member 8)
- SLC22A14 (solute carrier family 22 member 14)
- GPATCH3 (G-patch domain containing 3)
- RPS6KA4 (ribosomal protein S6 kinase A4)
- BDKRB1 (bradykinin receptor B1)
- ZNF747 (zinc finger protein 747)
- C8orf44 (chromosome 8 putative open reading frame 44)
- TRMT9B (tRNA methyltransferase 9B (putative))
- MXD3 (MAX dimerization protein 3)
- XKR8 (XK related 8)
- PRKACG (protein kinase cAMP-activated catalytic subunit gamma)
- TONSL (tonsoku like, DNA repair protein)
- CPA2 (carboxypeptidase A2)
- CD34 (CD34 molecule)
- PECR (peroxisomal trans-2-enoyl-CoA reductase)
- GALK1 (galactokinase 1)
- C21orf91 (chromosome 21 open reading frame 91)
- KRT8P12 (keratin 8 pseudogene 12)
- H1-4 (H1.4 linker histone, cluster member)
- CX3CR1 (C-X3-C motif chemokine receptor 1)
- GUCA2A (guanylate cyclase activator 2A)
- ARHGEF38 (Rho guanine nucleotide exchange factor 38)
- ABCC6 (ATP binding cassette subfamily C member 6)
- RIPK1 (receptor interacting serine/threonine kinase 1)
- IL2 (interleukin 2)
- VNN1 (vanin 1)
- ZNF574 (zinc finger protein 574)
- STEAP4 (STEAP4 metalloreductase)
- ABCC2 (ATP binding cassette subfamily C member 2)
- RPS17P5 (ribosomal protein S17 pseudogene 5)
- TMEM242 (transmembrane protein 242)
- SPACA9 (sperm acrosome associated 9)
- RAP1GAP2 (RAP1 GTPase activating protein 2)
- INPP5K (inositol polyphosphate-5-phosphatase K)
- GBP2 (guanylate binding protein 2)
- POLL (DNA polymerase lambda)
- FARP2 (FERM, ARH/RhoGEF and pleckstrin domain protein 2)
- PRSS12 (serine protease 12)
- G0S2 (G0/G1 switch 2)
- CCDC92 (coiled-coil domain containing 92)
- ZNF215 (zinc finger protein 215)
- PRDM12 (PR/SET domain 12)
- MAP3K14 (mitogen-activated protein kinase kinase kinase 14)
- MTHFSD (methenyltetrahydrofolate synthetase domain containing)
- EXO5 (exonuclease 5)
- RHBDF2 (rhomboid 5 homolog 2)
- FSD1 (fibronectin type III and SPRY domain containing 1)
- URGCP (upregulator of cell proliferation)
- SLC7A2 (solute carrier family 7 member 2)
- SPAG4 (sperm associated antigen 4)
- AMT (aminomethyltransferase)
- FOXN2 (forkhead box N2)
- C1QTNF3 (C1q and TNF related 3)
- LOC100131532 (uncharacterized LOC100131532)
- AGT (angiotensinogen)
- PIM1 (Pim-1 proto-oncogene, serine/threonine kinase)
- ERO1B (endoplasmic reticulum oxidoreductase 1 beta)
- PADI2 (peptidyl arginine deiminase 2)
- TSPYL2 (TSPY like 2)
- ZNF428 (zinc finger protein 428)
- SERPINE2 (serpin family E member 2)
- BICRA (BRD4 interacting chromatin remodeling complex associated protein)
- CD79B (CD79b molecule)
- MBTPS2 (membrane bound transcription factor peptidase, site 2)
- PTPRS (protein tyrosine phosphatase receptor type S)
- LDAF1 (lipid droplet assembly factor 1)
- ATAT1 (alpha tubulin acetyltransferase 1)
- PLEKHA1 (pleckstrin homology domain containing A1)
- CDKL1 (cyclin dependent kinase like 1)
- KLF2 (KLF transcription factor 2)
- TRMU (tRNA mitochondrial 2-thiouridylase)
- CBLIF (cobalamin binding intrinsic factor)
- CBR3 (carbonyl reductase 3)
- ACTR8 (actin related protein 8)
- PLAT (plasminogen activator, tissue type)
- OXCT2 (3-oxoacid CoA-transferase 2)
- TOM1 (target of myb1 membrane trafficking protein)
- MYBL1 (MYB proto-oncogene like 1)
- CD82 (CD82 molecule)
- TPM3 (tropomyosin 3)
- ADAP2 (ArfGAP with dual PH domains 2)
- EXOSC1 (exosome component 1)
- FBRS (fibrosin)
- PHC1 (polyhomeotic homolog 1)
- CABP2 (calcium binding protein 2)
- ANKRD7 (ankyrin repeat domain 7)
- DPEP2 (dipeptidase 2)
- PLCB3 (phospholipase C beta 3)

Gene list: fulvestrant-2698
